dosulepin-7284
Homo sapiens, Harmonizome dataset CMAP Signatures of Differentially Expressed Genes for Small Molecules

Set type: small molecule perturbation
Association: gene-small molecule associations by differential expression of gene following small molecule perturbation
Measurement: gene expression by microarray

Increased expression (97):
PTGER3 ZNF783 FCGR2A CPN2 RUNDC3B SIAH1 MLLT10 FAS SCN1B ITM2B IFIT2 SP100 MARS1 IGHD KDM6A GPR17 HDAC11 PTP4A3 GAD1 AGAP2 SCN8A VDAC3 ACACA EEF1D STC2
PKP3 PGK1 GADD45B MUC7 FAM234B C1orf21 RAC3 FUT1 PBX2 GEMIN8 TOX CA5B INPP4A FH ASB1 USF2 WIPF1 INPP5B KDM5A TEDC2 ASF1A KDM8 ZNF222 GPATCH4 SLC1A7
SEC14L1 LIG4 CLTB SCG5 HOMER3 IFIH1 SPSB3 ATP6V0E1 MMRN2 KIAA0513 ZER1 SAMD4A SH3BP2 CDC42EP2 FBXO46 AP1S1 RPS3A NFATC3 RASSF1 KIF1A SPTBN2 KCNS1 KPNA5 BABAM2 TLX2
PTPRF SLC48A1 GPR107 ALDH7A1 FLJ11292 KRT34 NINJ1 NDE1 GREB1L LTC4S EDNRA INSIG1 NCBP3 PMCH CCN1 DDX11 ZNF609 TNFRSF25 PDGFB LSM4 ZNF44 TSPAN2

Decreased expression (100):
AAAS, ABHD8, ABTB2, ACTG2, AKR1B1, ANKFY1, APOO, B3GNT3, BAHCC1, BANK1, BBS1, BEX1, BRIP1, C1orf56, C6orf47, CA5BP1, CAMTA2, CCNJL, CEMIP, CENPB, CENPT, CHML, CLCN2, CLEC16A, COG4,
CYP17A1, DCBLD2, DDX60, DLK1, DNAJC3, DTWD1, DYNC1I1, ENTPD3, EPHA4, FAM50B, FANCC, FKBP8, FPGS, GPALPP1, GPR39, HIRA, HSD3B2, IL11RA, IRF6, JMJD4, KCTD20, KIFC1, KLHL26, KLK5, KRT4,
LPAR6, LZTR1, MANBA, MBTPS2, MCMBP, MED18, METTL16, MFGE8, NCSTN, NXPH4, OPA3, PALMD, PEG3, PIGN, PITPNM1, POLR1B, PPIP5K1, PPP4R3B, PSKH1, PSMD7, PTGFR, PTPN14, RAB4B, RASA2, RNF126P1,
RNF19A, RSPH14, SCYL2, SLC12A8, SLC75A1, SPAG4, SREBF1, STAR, SUGCT, SUZ12P1, SYTL2, TAF15, TCN1, TCTN2, TH, TMEM209, TNKS2, TUBA3C, UNC119, USP18, VCPIP1, VPS33A, ZNF273, ZNF385D, ZNF84
